CPC009 MCF7 24H-carbidopa-10.0
Homo sapiens, Enrichr library LINCS L1000 Chem Pert

Set type: genes differentially expressed after treatment with a drug or compound
Resource: https://clue.io/

Up-regulated or higher (78):
- IMPG1 (interphotoreceptor matrix proteoglycan 1)
- NR0B2 (nuclear receptor subfamily 0 group B member 2)
- RUVBL1 (RuvB like AAA ATPase 1)
- KAT7 (lysine acetyltransferase 7)
- PTPN21 (protein tyrosine phosphatase non-receptor type 21)
- NOP14-AS1 (NOP14 antisense RNA 1)
- TPI1 (triosephosphate isomerase 1)
- CLN8 (CLN8 transmembrane ER and ERGIC protein)
- KERA (keratocan)
- ASAP2 (ArfGAP with SH3 domain, ankyrin repeat and PH domain 2)
- RABGAP1 (RAB GTPase activating protein 1)
- NR4A1 (nuclear receptor subfamily 4 group A member 1)
- UGT8 (UDP glycosyltransferase 8)
- LPGAT1 (lysophosphatidylglycerol acyltransferase 1)
- ZWILCH (zwilch kinetochore protein)
- ADCY1 (adenylate cyclase 1)
- FOXM1 (forkhead box M1)
- CLOCK (clock circadian regulator)
- LDHC (lactate dehydrogenase C)
- OTOF (otoferlin)
- PIN1P1 (peptidylprolyl cis/trans isomerase, NIMA-interacting 1 pseudogene 1)
- FGA (fibrinogen alpha chain)
- ARHGAP19 (Rho GTPase activating protein 19)
- NOX4 (NADPH oxidase 4)
- CCSER2 (coiled-coil serine rich protein 2)
- PRR5 (proline rich 5)
- KCNJ12 (potassium inwardly rectifying channel subfamily J member 12)
- HTR3A (5-hydroxytryptamine receptor 3A)
- ACSF2 (acyl-CoA synthetase family member 2)
- ABCA6 (ATP binding cassette subfamily A member 6)
- PIGF (phosphatidylinositol glycan anchor biosynthesis class F)
- HAVCR1 (hepatitis A virus cellular receptor 1)
- OLFML2B (olfactomedin like 2B)
- NUCB1 (nucleobindin 1)
- EPB41L1 (erythrocyte membrane protein band 4.1 like 1)
- RASA1 (RAS p21 protein activator 1)
- ZXDB (zinc finger X-linked duplicated B)
- COCH (cochlin)
- CBLB (Cbl proto-oncogene B)
- ITGBL1 (integrin subunit beta like 1)
- ABCA5 (ATP binding cassette subfamily A member 5)
- PRY (PTPN13 like Y-linked)
- PRPF18 (pre-mRNA processing factor 18)
- ACRV1 (acrosomal vesicle protein 1)
- CADM4 (cell adhesion molecule 4)
- SLC11A2 (solute carrier family 11 member 2)
- ARID4B (AT-rich interaction domain 4B)
- IGLV2-23 (immunoglobulin lambda variable 2-23)
- CEP104 (centrosomal protein 104)
- ERBB3 (erb-b2 receptor tyrosine kinase 3)
- MDN1 (midasin AAA ATPase 1)
- DPYSL4 (dihydropyrimidinase like 4)
- INHBE (inhibin subunit beta E)
- CROCCP3 (CROCC pseudogene 3)
- ZXDC (ZXD family zinc finger C)
- PPIA (peptidylprolyl isomerase A)
- ADAMTS8 (ADAM metallopeptidase with thrombospondin type 1 motif 8)
- DEFB1 (defensin beta 1)
- SNHG20 (small nucleolar RNA host gene 20)
- KLHL27 (kelch like family member 27)
- BEST2 (bestrophin 2)
- DTNA (dystrobrevin alpha)
- TDRD3 (tudor domain containing 3)
- IL16 (interleukin 16)
- CHPF2 (chondroitin polymerizing factor 2)
- NPHP4 (nephrocystin 4)
- HIC2 (HIC ZBTB transcriptional repressor 2)
- KCTD14 (potassium channel tetramerization domain containing 14)
- NR0B1 (nuclear receptor subfamily 0 group B member 1)
- WASHC3 (WASH complex subunit 3)
- UBR7 (ubiquitin protein ligase E3 component n-recognin 7)
- SRCAP (Snf2 related CREBBP activator protein)
- MBNL1 (muscleblind like splicing regulator 1)
- PLXNB2 (plexin B2)
- EIF4E (eukaryotic translation initiation factor 4E)
- ADA (adenosine deaminase)
- ARHGEF10 (Rho guanine nucleotide exchange factor 10)
- ULK2 (unc-51 like autophagy activating kinase 2)

Down-regulated or lower (148):
HADHB, KLF3-AS1, BRD4, BACE2, CD207, NRCAM, CXCL13, ASGR2, PLA2G4A, LIN7A, DOCK6, ABCG1, CLIC4, DSCR4, MNAT1, CAV1, LAMA3, ARRB2, PSME2, DBP, ADSS2, AK2, CASP3, CHRNG, TAF4,
HEBP1, CCDC40, TOP2A, CD81, AMELX, ETS2, CAV2, CYB561, CIRBP, ADM, KHDC4, EBP, AMZ2, GFI1B, TSPAN4, WASHC4, HLF, ZNF586, ANG, CDK16, COPS8, DDR2, AGK, CD55, DPT,
ARHGAP35, COASY, ATG9A, PLEKHJ1, FLNA, ADAMTS9, CTNNA1, DCHS2, TPD52L2, ATRX, EDNRB, CSGALNACT2, ADCY9, ARFIP2, HLTF, LINC01558, ATP2C1, CASP2, GABRQ, PRB1, GCG, CCDC33, NR2E3, RXYLT1, HADHA,
CORT, RBM15B, CD24, CDC27, DDX19A, OR10J1, ASIC2, AASDHPPT, NFE2L2, BCL10, CADM4, TMEM109, DMP1, PIN1, CFLAR, AP1M2, DUX1, CCHCR1, ARHGEF18, ADSL, EXTL1, APOC4, DTX3, HBS1L, ALDH7A1,
ASPM, ABCC6, LSR, RAB3GAP1, TIMM17B, ANXA11, INPP1, DDAH2, DNAJC2, ARFGEF1, OXA1L, GYS1, CREB3L1, BMAL1, ZNF148, NUP93, CCL18, DNAJC4, LINC00588, NSUN6, BCAT1, FLT1, FMO2, EN1, COL8A1,
PSME3IP1, E2F2, EGR1, BCLAF1, TSPAN6, ATP2B2, FOS, RETREG2, MAPKBP1, ADRB2, DRD1, AGL, DCPS, DCP1A, AQP1, HGFAC, CSTF1, DHRS2, MTCL1, CEP83, HCG4, CYP4A11, CAMK2B
